Set: A549 PF-3845 100NM 24H
Species: Homo sapiens
Database: Enrichr library Sciplex Drug Perturbation Signatures 2025
Set type: genes differentially expressed after treatment with a drug or compound
Resource: https://jaspar.elixir.no/

Up-regulated or higher (500):
TSR1 ESF1 RPLP0 LDLRAD3 CEMIP2 MIPOL1 RBM41 PDXK DIAPH1 CDC42SE2 TULP3 LIMS1 CEP128 LY6E WNT7B ABTB2 RPN2 CBX1 TBC1D5 NEBL GSTCD PRSS23 PMEPA1 PRR11 KRT18
MGST1 CADM1 PAPOLA MAP2K1 EIF4B YLPM1 LYST EIF5AL1 MAPKAP1 CBX5 B4GALT5 PRPSAP1 ZZZ3 TOMM20 CCDC47 KIF11 SASH1 NOD1 CDT1 TMTC2 FLNB RPL15 EIF3J PCDHB16 GGA3
PGAP2 SLC3A2 CLSPN HELLS RPTOR GAPDH GPBP1 AFG2A WWTR1 NUP107 NPM1 TAPT1 ASPM KANK2 LOC112694756 NAA50 RAPGEF2 AKR1C3 FANCA SETD5 TMPRSS4 RAB10 RAD51B RBMS1 STAT1
FASTKD1 CENPE MTDH KIF20B CEMIP PDS5B MPG POLR2L CMIP NCAPD2 PLP2 DDX1 PACSIN2 PBX3 PALS1 TOP2A KCMF1 SOCS6 ZNF292 HMGXB4 BRD4 SFT2D2 ANXA2 GSPT1 PDE3A
CCDC88A HADHB ARTN RAD23B PPM1G GNPDA1 TAOK3 LAMB1 TXN2 PPP1R9A SLC35F5 LCORL NUP62 TSC22D1 COPB1 SLC1A5 TPR TRPC1 CCDC88C BRI3BP SCGB1D1 USP22 PPP6R3 PHACTR4 FBXO22
USP4 TP53 FBXO21 DNASE2 MESD WIPF1 RBL1 BPTF DST NBEAL1 INO80 TAF15 TNFAIP8 TRA2B TPM3 S100A10 POC1B RPH3AL AKAP13 RHOC MYCBP2 CENPF DHDDS POU2F1 BMPR1A
EEPD1 CKAP2 DGKD DNMT1 GLIS3 UCK2 HSCB XRCC5 TXNRD1 CHN1 AKR1C2 TAGLN2 POLK LGALS12 CLINT1 KANTR UBE3C RC3H2 ERC1 ASXL1 NRP1 RALY SDHC VGLL4 PA2G4
SP3 NFIB EXOC4 S100A4 PTGES2 SLC7A11 HECW1 HSPD1 RARB ACTN4 YY1 CHD4 TAF1 AAK1 AKR1B10 PDE4D NCOR2 TUBA1B ANKRD11 NPAS2 FOXK2 PKM ZFR CCNY INTS4
TEAD1 CALU SKAP2 HNRNPUL1 BRCA2 ARHGEF11 ERRFI1 BRCA1 EXOC6B DCAF7 KNTC1 CNTLN EIF2B3 RPL23A GTF3C1 SUPT5H ABTB3 CEP55 SFXN4 TOP1 CCND1 EPDR1 FCHSD2 LARP1 UBR3
TNRC6A KIF4A MELK HMGB1 MBNL1 NLN FARS2 TSEN2 FRAS1 SAFB NSD2 RANBP2 PDE7B HNF1A ATAD5 LARGE1 FNBP4 PSMD1 ARL6IP1 FKBP3 TRIM28 IMMT GGA2 NCOA3 TLCD2
RNASE12 FBXO28 WDHD1 HSP90AB1 HACD3 SMAD3 SMC4 KANSL3 RPS2 KIF21A SUZ12 NDUFS4 COX8A ANXA4 IGF2BP1 IST1 GPR39 PALS2 IQGAP3 RAB28 BLM TTI1 NEDD4L CRIM1 WDR43
CDC25C FTL CENPP LRIF1 SRBD1 PIAS1 VPS13B BSG KIF24 OSBPL11 EHD2 EPS15L1 TRAF3 MGME1 TCF12 MAP1B QKI AFAP1 DHX29 CANX PCDH9 QSER1 NUP133 PLCH1 GFM1
KRT8 KMT2C ZNF532 PLCE1 SET SLF1 NCOA6 NUDT5 PAICS TBL1XR1 IARS1 ZRANB3 LATS2 PRKDC HNRNPU HNRNPA2B1 FAM168A GPS2 CAND1 ADPGK CDCA2 USP15 RECQL ACTR3B SNX1
CGGBP1 TUBD1 AURKA NASP PLEKHH2 TYW1B ILF3 PCLO FERMT2 GTSE1 SNRPA MTR KLHDC4 SEPTIN9 ITPR3 PIK3C2A BDP1 AOPEP COPS3 WDPCP HUWE1 CELF1 CDK5RAP2 KIAA0232 FNBP1L
ARHGAP35 DDX60L NPR2 EXOC6 WWC1 ALDH3A1 TMSB10 SLIT3 PTPN11 PPP3CA CDKAL1 CDC123 MAP2K5 CHD1L CEP112 EXT1 MKI67 LCOR FKBP11 GULP1 FAM13A IL1R1 RRBP1 MAP7 NCAPG2
FAM193A GABRB3 TRIM65 ASAP1 EFR3A CARHSP1 SLF2 SMIM14 DYNC1H1 EIF4E PDSS2 ZNF407 PPP3CC LEPROTL1 HSP90B1 RPLP2 CFH HSP90AA1 ECPAS CNOT4 ATG7 NPRL3 SMAD6 TMEM87A HPCAL1
RXRA PBX1 ECT2 NR3C1 KIF14 SDC1 RAPGEF1 DSG2 ZSWIM6 PTDSS1 SMCHD1 ID3 KDM4C TRIP12 ALDH3A2 KNL1 TUFM PRAG1 PCNX1 KPNA2 ANXA1 IGFBP3 DIAPH3 NRSN2 NUF2
NRCAM LMBR1 DHRS3 TOP2B NUP155 SCAF11 RSRC1 HMMR RPLP1 FOXN2 CEP83 MTMR3 PDZD8 XPR1 B9D1 PARD3 DBF4 PRKCA CXXC1 KMT2A SAMD1 TM4SF1 PRR14L MARCHF7 ZMYM4
MYLK TPX2 CAMK2G DGKG EPB41L2 CFAP44 LEPROT SNF8 CDK6 RPS6KA5 COMMD1 MYO1E YWHAZ MBD5 MLLT3 PTMA PPP1R10 SOAT2 ADAR MRPS18B FMNL2 WASF2 UGGT2 PIP4K2A TMEM230
KIAA1671 TCF7L2 KAT6A VKORC1L1 MED13L SH3PXD2B DDX56 CANT1 PLEC EXOSC1 HSPH1 ZMIZ1 SLC41A2 IGF1R KCTD3 AHCTF1 ARID1B TJP1 HP1BP3 MTUS1 NCEH1 RPS11 KRT19 SIK3 XYLB

Down-regulated or lower (500):
AARS1, ABCC3, ABCC4, ABHD18, ABL1, ABL2, ACBD3, ACLY, ACTG1, ACTN1, AFF4, AHCYL1, AKAP1, AKAP10, AKR1B1, AKR1C1, AKT3, ALCAM, ANAPC5, ANK3, ANKRD27, ANKRD44, APTX, AQP3, ARF4,
ARHGAP12, ARHGAP24, ARHGAP26, ARHGAP5, ARHGDIA, ARHGEF28, ARL15, ARSL, ASPH, ASXL2, ATOSA, ATP11C, ATP1B1, ATP2C1, ATP5F1E, ATP6AP1, ATP9A, ATXN1, ATXN3, AUTS2, AXL, B4GALT1, BAIAP2L1, BASP1, BAZ2B,
BCAS3, BICD1, BICDL1, BIRC6, BLVRB, BMPR1B, BMPR2, BOD1L1, BRAF, BRD2, BTBD9, C5, CACNA1D, CADM2, CAMK1D, CAMK2D, CAPNS1, CCDC57, CCDC91, CCDC92, CCND3, CCNT1, CCT3, CD151, CD46,
CD55, CDC42BPB, CDK13, CEP89, CHCHD3, CHD8, CHD9, CHFR, CHGB, CKAP5, CLASRP, CLIP1, CLIP2, CLSTN1, CLTC, CMC2, CNNM1, CNTN1, CNTNAP3, CNTNAP3B, COG5, COL4A4, COL4A5, COPA, COQ10B,
CP, CPNE4, CPPED1, CRY1, CSNK1D, CSNK2A2, CTSD, CUX1, CYB5B, CYFIP1, CYRIB, CYSTM1, DCAKD, DIAPH2, DIS3L2, DNAAF9, DNAH14, DNAJC5, DNMT3A, DOCK1, DOCK5, DPP8, DSCAML1, DUSP4, DUSP5,
DYM, EAPP, EEF2, EFNA5, EFTUD2, EGFR, EGLN1, EHBP1, EMSY, ENO1, EP300, EPB41L5, EPN2, EPS8, ERC2, ESYT2, ETF1, ETFA, ETHE1, EZR, FAF2, FAM219A, FBXL17, FBXL2, FBXL20,
FBXL4, FCGBP, FCHO2, FGA, FGB, FGG, FLNA, FN1, FOXP1, FSTL4, FTO, GART, GBE1, GCNT2, GCNT3, GIPC1, GNAQ, GNB5, GNE, GOLGA4, GOLGB1, GOLM1, GOSR1, GPC6, GPCPD1,
GPRC5A, GPRIN3, GPX2, GRAMD1A, GSR, HACD2, HBP1, HDLBP, HEATR5A, HGSNAT, HIF1A, HIP1, HIPK3, HNRNPL, HSPA8, IGBP1, IGF2BP2, IGF2BP3, IL6ST, INPP4B, IPO11, IPO7, IQCB1, IQGAP1, IQGAP2,
ITFG1, ITGB1, ITGB5, ITSN1, ITSN2, IWS1, JMJD1C, JUP, KANK1, KIF13B, KIFC3, KLHL5, KMT5B, KRIT1, KYNU, LARP4, LEMD2, LGALS3BP, LIMCH1, LLGL2, LOC102724023, LPGAT1, LRMDA, LRP10, LRRC28,
LRRC59, LTBP3, MAP3K14, MAP3K2, MBTD1, MCM8, MCU, MDFIC, MDH1, MDM2, MED13, METAP2, MFGE8, MIA2, MKLN1, MLPH, MPPE1, MTMR12, MUC5AC, MYO1D, MYO9A, NAMPT, NCKAP1, NCOA7, NEDD4,
NEO1, NFAT5, NFIA, NHS, NINL, NOP2, NQO1, NR1D2, NR4A1, NR5A2, NRG1, NSMCE2, NSUN2, NTN4, NUAK1, NUCB1, NUFIP2, OGA, OPHN1, OSBPL10, OSBPL9, OSGIN2, P3H4, P4HB, PABPC1,
PACS1, PALLD, PAN3, PANK3, PAPSS2, PAQR5, PARD3B, PCCA, PCNX4, PCSK7, PDE10A, PDK4, PDLIM5, PFN1, PHACTR2, PHTF1, PIK3CB, PLA2R1, PLCB1, PLD3, PLD5, PM20D1, PNPLA8, PON2, POTEF,
PPFIA1, PPIP5K2, PPM1B, PPP2R5C, PPP6R2, PRDX1, PRKAG1, PRKCSH, PRPF8, PSEN1, PSMB3, PSMD5, PSMD8, PTEN, PTGR1, PTPRK, PUM2, QRICH1, RAB1A, RAB3B, RAB3GAP2, RAB40B, RAB6A, RANBP17, RAP1B,
RAPH1, RARRES1, RARS1, RASAL2, RASSF3, RBFOX3, RBM14-RBM4, RBM39, RBM47, RBM6, REV3L, RHEB, RHOA, RHOF, RHOT1, RHPN2, RIN2, RIOK3, RNF145, RNF19A, RORA, RPL12, RPL13A, RPL18, RPL21,
RPL23, RPL3, RPL34, RPS16, RPS6KB1, RPS7, RPS8, RPSA, RTN4, SAMD4A, SCAP, SCMH1, SCN9A, SEC63, SENP6, SEPTIN6, SESTD1, SETX, SFTPA2, SHANK2, SHLD1, SHTN1, SIPA1L3, SIRT1, SKIL,
SLC17A5, SLC25A13, SLC2A13, SLC30A5, SLC35D2, SLC38A1, SLC38A7, SLC39A11, SLC4A7, SLC71A2, SLC7A1, SLC7A5, SLMAP, SLTM, SMARCA1, SMG9, SMOC1, SMOX, SND1, SNX13, SNX14, SPECC1, SPOP, SQSTM1, SREBF2,
SRRM1, SRSF4, SSH2, ST6GAL2, STAM2, STAT3, STT3B, SUPT6H, SYNGR2, SYT1, TACC1, TACC2, TANC2, TAX1BP1, TBC1D22A, TBC1D8, TCEA1, TCF25, TET3, TFPI, THRAP3, THRB, THSD4, THSD7A, TM4SF4,
TM7SF3, TMC7, TMCC1, TMEM117, TMEM135, TMEM165, TMEM245, TMEM41B, TNFRSF10B, TNPO1, TNPO2, TNPO3, TNS3, TNS4, TPD52, TPM4, TPT1, TRAPPC12, TRIO, TSG101, TTC1, TTC19, TTC28, TTLL6, TUBGCP5,
TUT4, TYW5, UBAP2, UBC, UBE2D2, UBE2H, UBE2K, UBE2R2, UBE2Z, UBE3D, UBL4A, UGCG, UGDH, ULK2, UPF3B, URI1, USP11, USP3, USP32, USP53, UTP6, VCAN, VIM, VMP1, VPS13C,
VPS35L, VPS41, VSIG10, WASHC4, WDR33, WDR4, WDR45B, WNK1, WWOX, XIAP, YAP1, YIPF5, YME1L1, YWHAQ, ZBTB20, ZBTB4, ZDHHC20, ZDHHC9, ZFAND6, ZFYVE16, ZKSCAN1, ZNF566, ZNF609, ZNRF3, ZSWIM7
